# Increased ligand resistance in BV-2, Interferon gamma 10 units/mL

Organism: Homo sapiens
Source: BioGRID ORCS
Library: Asagio (mouse) (CRISPRn, knockout, Cas9)
Format: Pool, positive selection
Genes scored: 357
Analysis: STARS
Hit criterion: Score.2 (FDR) < 0.1
Study: Doench JG (2016), PMID 26780180

With the Asagio library screened in the lentiGuide vector, 16 genes showed resistance to interferon gamma (BV-2 cells; STARS analysis at FDR < 10%).

Hits (16):
- JAK1 (Janus kinase 1): STARS Score 15.1
- IFNGR2 (interferon gamma receptor 2): STARS Score 14.9
- STAT1 (signal transducer and activator of transcription 1): STARS Score 14.8
- IFNGR1 (interferon gamma receptor 1): STARS Score 14.2
- JAK2 (Janus kinase 2): STARS Score 10.6
- IFNAR1 (interferon alpha and beta receptor subunit 1): STARS Score 7.32
- IRF9 (interferon regulatory factor 9): STARS Score 7.23
- IFNAR2 (interferon alpha and beta receptor subunit 2): STARS Score 6.48
- MLST8 (MTOR associated protein MLST8): STARS Score 6.34
- MAU2 (MAU2 sister chromatid cohesion factor): STARS Score 5.85
- PMM2 (phosphomannomutase 2): STARS Score 5.73
- FOXRED1 (FAD dependent oxidoreductase domain containing 1): STARS Score 5.68
- NAA40 (N-alpha-acetyltransferase 40, NatD catalytic subunit): STARS Score 4.85
- MOGS (mannosyl-oligosaccharide glucosidase): STARS Score 4.73
- SART3 (spliceosome associated factor 3, U4/U6 recycling protein): STARS Score 4.61
- NDUFS2 (NADH:ubiquinone oxidoreductase core subunit S2): STARS Score 4.54

Cells: BV-2 (Microglial Cell Line)
Setup: Ligand Exposure, 2 Days, Interferon gamma 10 units/mL
Phenotype: cell proliferation
